Organism: Homo sapiens
Source: Harmonizome dataset LINCS L1000 CMAP CRISPR Knockout Consensus Signatures
Set type: gene perturbation
Association: gene-gene associations by differential expression of gene A following perturbation of gene B
Measurement: gene expression by L1000 assay

Increased expression (249):
HOPX, HPGD, GNAI1, MAP7, CPM, SPON1, COL4A5, TNFSF10, IFI27, AGR2, MLPH, TGM2, COG7, ENPP2, SPRY1, RAMP1, HERPUD1, SFTPB, SPARCL1, ALDH1A1, COLEC12, COL4A6, SFTPA2, CXCL13, APOD,
SERPINF1, IFI44L, SFRP4, EGFL6, ELOVL5, PLA2G2A, LUM, DUSP2, TOX3, A2M, IFI6, NID2, SFTPC, NPIPB3, BCHE, SLC1A3, FN1, CD14, MUC5B, PAGE4, TPSAB1, ANOS1, EDNRA, MYRF, TCTA,
CTSH, NXN, TMSB15A, HPGDS, SPON2, EGR2, CXCL10, ALDH1A2, ATP6V1D, DCN, USP18, RCAN2, SLC26A2, RGCC, PPP4R3A, BAG2, MKNK1, PLAU, IRS2, EFNA1, RHOA, ALDH3A2, EFNB2, LGALS8, SEPTIN10,
TBX3, FOXA2, CTSK, CLEC2B, PLPP3, CASP10, ADGRF5, STEAP1, CD320, MYO1D, DIO2, COL15A1, TIMP3, MXRA5, SYT17, CEBPA, PTP4A1, PHACTR2, GZMA, CCL8, PLA2G7, CSAD, PGC, GNA11, TARS1,
CALD1, KRT7, COL5A2, BPHL, OGT, LPAR1, CXCL2, CDH11, TCF4, MECOM, TMEM230, MPHOSPH8, CD34, PON3, NEAT1, HOXB2, PTGIS, RNASE1, SELENOF, BTBD3, AHI1, MSMB, CSRP3, SCGB2A1, DNAJC12,
IQGAP2, PTN, NEFH, ABCG2, NPR3, ZKSCAN1, FBLN1, ADAM10, LGSN, DAPK1, PDLIM3, SSX1, PLPP1, SRC, NVL, SCGB1D2, PSMD10, GOLM1, P2RY14, SGPL1, PLD3, OAS1, OSR2, WDR7, ZDHHC11,
ABCG1, ME1, ISLR, HSD11B1, SYT1, F13A1, AKR1B1, ABCA8, EPB41L3, ECM2, SELENOP, SNAI2, PMP22, NR4A1, NEDD9, SGPP1, ST18, PDE4D, TSPAN6, ST3GAL5, GTF2B, TSPAN8, SMAD5, SCGB1A1, TMEM267,
SHTN1, SERPINB9, TDO2, TIA1, NDNF, COPA, CD48, ERBB3, GJA1, NIPBL, JMJD1C, LIMS1, CD46, OAS2, MX1, FMOD, ACTB, IL18, CCL4, AHR, UBL3, SLC38A6, TXLNA, CHN2, KANK2,
PTER, TSPAN13, COMMD3, DNASE2, RSRP1, OAS3, P2RX4, CD99, COG5, NEK7, DOCK4, SPTBN1, ENPP1, SLIT2, CXCL11, NAV3, XAF1, CLIC4, MYO5C, TMPRSS2, CAV2, TFEC, FAM30A, SAR1B, BHLHE40,
MAPK9, SAT1, ARHGEF3, MFAP5, DSP, NUPR1, SFTPD, SLAMF7, UTRN, CDKN2A, TMEM144, CST1, CFH, PRRC1, RPL10, TCEAL9, PLS1, AMH, COL3A1, ITM2A, KDR, MBL2, EGR3, GTF2H2B

Decreased expression (249):
CXCL12, S100A8, PHLDA1, OLFM4, CRISP3, ADD3, LEFTY1, S100A9, STC1, PPP1R3C, SFRP1, XPO7, MYBL1, LYZ, NIBAN1, PI3, TMT1A, UCP2, LSM5, NGRN, ZNF395, BEX1, AOC1, MT1X, SNCA,
VTCN1, PPBP, CRABP2, TRIM29, P2RX5, NTRK2, RBM34, IDH2, SPRR3, POLR2I, TGFA, EEF1A2, HTRA1, TPBG, SLC3A1, MGAM, S100A12, MT1HL1, CDV3, CLC, IFRD2, PDZK1IP1, ZIC1, ANPEP, MMP3,
CSRP2, PTPRK, BTF3P11, IL7R, CSTA, PF4, GPI, DEFA4, MPO, SLC2A1, CLTB, SDC1, H1-0, ALDOB, CARMIL1, FABP1, CA12, PRKAR2B, SERPINE2, UBE2E3, ALDOA, CEACAM8, MT1H, ZBTB18, CXCL14,
FGFR3, LCN2, MAGEA3, SLC5A6, KRT13, TCN1, CX3CL1, MT1E, BLNK, RNF187, PFKFB3, DPEP1, AHSP, PITX3, BBOX1, EHHADH, TFRC, TMEM45A, SH3BGRL3, MT1G, XPNPEP1, DHCR24, HMGA1, MS4A3, CCNI,
KCNJ16, CRYAB, MMD, MAL, LIN28A, SLC6A8, GRINA, SLC4A1, PKM, ERBB4, TCL1A, GATAD2A, GSTM3, DOK5, MYBL2, ALDH3B2, LGALS3, NUP93, COTL1, G0S2, SERPINA3, IGFBP5, CNN2, DEFA5, PROM1,
S100A7, BPI, KRT15, NUDT9, CALB1, ANK2, CYBA, TFPI2, ATP1A1, HOXC10, ZHX2, GLDC, TOMM20, LGALS4, RAB29, AQP3, PPDPF, PAX5, BID, MAGEA12, ALB, SGK1, AVEN, CRYBG1, DSCC1,
CIRBP, FOXG1, TIMM22, L1TD1, DEFB1, CNBP, RRS1, ROBO1, TIMM17B, LY75, CD27, SUPV3L1, NHERF1, PLBD1, ALAS2, GSTP1, EREG, AZU1, AFP, NOP16, MT2A, MMP8, PAK2, CIB1, MFAP3L,
TOB1, TBC1D16, PLIN2, TRPS1, SET, FGFBP1, POU2AF1, MKNK2, CLIC3, MT1F, DHRS3, PRR13, UGT2B28, TSPYL5, CMPK1, BIRC3, IGSF3, GNAQ, HOXC6, ADM, WDTC1, HSPH1, SCAND1, PADI2, TAC1,
H1-10, SPTA1, SLC6A14, CYP4F3, SSBP2, BGN, DHRS2, ANAPC13, STEAP3, IPO13, ALOX5, FCN1, RAB21, SLC43A3, GCA, ALCAM, LRP8, ZYX, TECR, GPNMB, TCEA1, FABP7, SPPL2B, ATIC, PPP1R16B,
RNASE2, THBS2, GATD3, PPIF, NPY1R, KCNK12, MMP9, SLC12A1, ATP2A3, DDB2, CRELD2, CA2, SURF1, OSBPL11, NCF1C, RRAGD, CHD7, PABPC4, PSMC5, NEBL, C14orf132, GDF3, SLC38A1, CAMP

Set: CFL1
cofilin 1 (non-muscle). The protein encoded by this gene can polymerize and depolymerize F-actin and G-actin in a pH-dependent manner. Increased phosphorylation of this protein by LIM kinase aids in Rho-induced reorganization of the actin cytoskeleton. Cofilin is a widely distributed intracellular actin-modulating protein that binds and depolymerizes filamentous F-actin and inhibits the polymerization of monomeric G-actin in a pH-dependent manner. It is involved in the translocation of actin-cofilin complex from cytoplasm to nucleus.[supplied by OMIM, Apr 2004] (NCBI Entrez Gene Database, 1072)
Link: https://ncbi.nlm.nih.gov/gene/1072
